CRCGN015_MCF10A.WT.HP_24H:B14
Homo sapiens, Harmonizome dataset Carcinogenome Chemical Perturbation Carcinogenicity Signatures

hp163 perturbation at 24 h in MCF10A.WT.HP (Carcinogenome)

Set type: small molecule perturbation
Association: gene-small molecule perturbation associations by differential expression of gene following small molecule perturbation
Measurement: gene expression by L1000 assay

Increased expression (11):
TBX2, PIK3C2B, SYNE2, CDCA4, APBB2, CCNA1, MELK, TIMP2, MLLT11, CDH5, TXNL4B

Decreased expression (9):
PCNA COG2 TM9SF2 DCTD BASP1 ATP6V0B PPP2R3C EREG CD81
